Organism: Homo sapiens
Source: Enrichr library LINCS L1000 Chem Pert
Set type: genes differentially expressed after treatment with a drug or compound
Resource: https://clue.io/

Up-regulated or higher (92):
ASRGL1, CYP2W1, ANP32A, FOXRED2, ENPP1, KLHL26, DRD2, FAM13B, SOX11, CENPS, C11orf71, PLXNA1, C2CD5, ADH5, ASS1, NQO2, ARHGEF3, CDC14B, CEP76, PODXL, DCAF10, UBQLN2, FAM149B1, ERC2, AOX1,
MIR9-1HG, SNCA, CTF1, APMAP, MVB12B, ARHGEF17, COL8A2, MNAT1, CCDC59, HSD17B11, UBE2C, GREM2, GGA2, KIAA0753, ESR1, ITGA4, CDH3, CAPNS1, NTRK2, HDAC6, ADCY2, PLP1, CBLL1, JUN, OR2B2,
TMEM230, AP2S1, DMWD, ATP1A1, BTBD2, SSTR3, FBXO9, DNAH9, SMNDC1, FBXL12, ZXDB, REX1BD, TRIM13, ITPR2, CCL25, ATP6V0E1, TSKU, HLA-DRA, KIF5C, PLCE1, JADE2, APBA1, ARIH1, ITGA7, GPD2,
DYNC2LI1, THAP11, ALG8, HLF, ZWINT, ATP11A, ERLIN1, GYS1, ZXDC, CPD, ENDOU, GRID2, CDHR1, PAX4, ACTG1, SLC22A1, RBM15B

Down-regulated or lower (34):
ACSL5, AHCYL2, ARHGAP15, ASGR1, BSPRY, CADM4, CCL5, CCND3, CDK10, CENPC, CRYZL1, DHRS2, DNAJC1, ECEL1, EGFR, EHMT1, EML3, FAM131B, GAPDH, GPR88, HADHA, HCG4B, HFE, HROB, HSPH1,
IGHM, MELK, NPAS2, PHGDH, RPN1, TUBB6, WEE1, ZNF586, ZNF862

Gene set: CPC006 HA1E 6H-BRD-K73261812-10.0
